Organism: Homo sapiens
Source: Harmonizome dataset LINCS L1000 CMAP Chemical Perturbation Consensus Signatures
Set type: small molecule perturbation
Association: gene-small molecule associations by differential expression of gene following small molecule perturbation
Measurement: gene expression by L1000 assay

Increased expression (1):
CASP10

Decreased expression (1):
- GAPDH (glyceraldehyde-3-phosphate dehydrogenase)

Gene set: BRD-K87467896
